# Mebendazole

Organism: Homo sapiens
Source: Enrichr library LINCS L1000 Chem Pert Consensus Sigs
Set type: genes differentially expressed after treatment with a drug or compound
Resource: https://maayanlab.cloud/sigcom-lincs/#/Download

Up-regulated or higher (243):
ABCC3 ACSL1 ACTC1 ACTG2 ACTN1 ACTN4 ADORA2B ADRM1 AFG2B AKT1 ALDH1A3 ANXA3 AP3D1 ARL4A ASAP2 AURKA AXIN1 AXL BIK BOP1 BYSL CAPN2 CAV1 CAV2 CAVIN1
CCDC86 CCN1 CCND1 CDA CDC20 CDC42BPB CDCP1 CEBPB CHERP CHORDC1 CLC COL4A2 COTL1 CRK CSGALNACT1 CSRP1 CTSZ CXCL1 CXCL3 CXCL8 DAZAP1 DDX39A DEFA4 DENND5A DGKZ
DKK1 DLK1 DNAJC2 DUS1L DUSP3 DUSP4 DVL1 EBNA1BP2 EEF1A2 EFHD2 EIF3B EIF5 EIF5B ELANE EMP3 EPHA2 EREG ESF1 F3 FERMT2 FHL2 FLNA FOSL1 FSCN1 FXYD5
FZD5 GADD45A GAL GATAD2A GLIPR1 GNA11 HACD1 HGS HMG20B HOMER3 HOXB6 HPCAL1 HSPA8 ID1 IER3 IER5 IFRD2 IL7R ILK INHBB IRAK1 IRS2 ITGA3 ITGA5 ITGA6
ITGB4 ITGB5 ITPR3 JMJD6 JUN KAZN KCNN4 KCTD5 KIF14 KIF20A KPNA4 KPNB1 KRT17 KRT18 KRT81 LEFTY1 LMNB2 LRRC59 LSG1 LSM7 MAFG MAP3K5 MAP7 MEX3D MFSD12
MGLL MICAL2 MICALL1 MLPH MLXIP MRTO4 MS4A3 MT1E MT1F MT1G MT1H MT1HL1 MT1M MT1X MT2A MTCL1 MYBL1 MYH9 NACC2 NBPF10 NCLN NELL2 NFKB1 NNMT NOP16
NOP56 NPM3 NPTX2 NSMF NT5E OSBPL3 OSMR P2RX5 P3H2 PCSK1 PDGFC PFKFB3 PFKP PHLDA1 PHLDA2 PIEZO1 PLAC8 PLAU PLAUR PLK1 PLK2 PMEPA1 PMP22 PNO1 PODXL
PPP1R14B PRG2 PRKCA PRMT1 PRR7 PSAT1 PUS7 PYCR1 PYGB RAB5C RBMS1 RELB RHOB RHOF RND3 RNF19B RRP1B RRS1 RSL1D1 S100A12 S100A2 SAMD4A SATB2 SCRIB SDC3
SEC62 SERPINE2 SH2B3 SLC1A3 SLC26A2 SLC35F2 SLC39A8 SLC7A1 SLC7A11 SLC7A5 SLCO1B3 SMTN SNX10 SOWAHC SOX9 SPOCK1 SPRY2 STEAP3 STX1A TBC1D1 TBC1D8 TENT5A TGFA TGFB1 TGFBI
TIMM13 TIMP1 TMEM158 TNC TNFRSF12A TPD52 TPM1 TPM4 TRIM14 TSPAN4 TTC27 TUBA4A TUBB2A UBE2S USP7 WSB2 ZNF593 ZYX

Down-regulated or lower (248):
ACKR3, ADAMTS1, ADD3, ADGRL2, ADH5, AGA, AKR1B10, AKR1C1, AKR1C2, AKR1C3, ALDH1A1, ALDH2, ALDH3A1, ALDH6A1, AMACR, ANG, ANKRD46, ANXA9, APOLD1, AQP1, ARMCX1, ARMCX2, ARMCX6, ASPN, ATP6V1A,
ATP6V1D, ATP6V1F, BBOX1, BBX, BDH2, BET1, BEX3, BEX4, BNIP3L, C1S, CA12, CALML3, CAMLG, CCND2, CCNG2, CD200, CD52, CD99, CDK1, CEP57, CES1, CETN2, CFB, CFH, CFI,
CHEK2, COL14A1, COL1A2, COL3A1, COL5A2, COX7A1, CPQ, CRABP2, CRIP1, CROT, CRYL1, CSTA, CTSH, CTSK, CYB5A, CYP1B1, CYP4F3, DCN, DEPP1, DNAJB9, DTL, E2F2, EAPP, ECHDC2, ECM2,
EFNB3, EGFL6, EIF1AY, ELF3, ERG28, ERGIC3, FCGRT, FGB, FGG, FIS1, FMO1, FMOD, FRY, GATM, GJA1, GNAS, GNPDA1, GOLGA7, GPC3, GPER1, GPNMB, GPR137B, GSPT2, GSTA1, GSTA4,
GULP1, HADH, HBP1, HEBP1, HES1, HILPDA, HMGB2, HMGN3, HOPX, HOXA5, HPGD, HSPA1A, HTR2B, ID3, ID4, IDH1, IDH2, IDI1, IFI27, IFI44, IFI44L, IFI6, IFIT1, IGFBP5, IL1R1,
IL1RN, IRF9, ISLR, ITM2A, KCNJ16, KCNJ2, KDM5D, KLK5, KRT13, LACTB2, LAMP2, LAMP5, LAMTOR3, LDB2, LDHB, LIPA, LMBRD1, LRRC17, LRRC49, LSP1, LUM, LXN, MAGED1, MAGEH1, MANSC1,
MAP2K6, MAT2B, MCM6, MDK, MFAP4, MGP, MINDY1, MME, MPC2, MSMO1, MX1, MXI1, MXRA5, MYH10, NID2, NME5, NOX4, NREP, NRIP1, NUSAP1, OGN, P4HA1, PBLD, PBXIP1, PCLAF,
PCNA, PCP4, PCYOX1L, PDCD4, PDE1A, PDGFRL, PDZRN3, PEG10, PENK, PEX11B, PFDN5, PFKM, PGD, PLCB1, PLXDC1, PPIC, PRDX3, PSMD10, PTGIS, PTN, PTP4A3, PTPN13, RAD51AP1, RARRES2, RBBP4,
RECK, RHOBTB1, ROBO1, RPS4Y1, SCP2, SCPEP1, SELENBP1, SELENOP, SGCE, SLC16A4, SLC7A7, SPARC, SPG21, SPINK1, SRGN, SRP54, SRPK2, SSPN, STAT1, STAU2, STON1, SULT1C2, TBX3, TCEAL1, TCEAL9,
TFPI2, THBS2, TM7SF2, TM9SF2, TMED10, TMEM135, TMEM14A, TMEM176A, TMEM38B, TMT1A, TNFSF10, TOMM70, TOP2A, TSC22D3, TSPAN6, UBE2A, UBE2C, UCHL1, UCP2, VCAM1, WFDC2, YPEL5, ZSCAN18
